Gene set: CRCGN008_HEPG2_24H:H09
Species: Homo sapiens
Database: Harmonizome dataset Carcinogenome Chemical Perturbation Carcinogenicity Signatures
Description: tiabendazole 10.05 um perturbation at 24 h in HEPG2 (Carcinogenome)
Set type: small molecule perturbation
Association: gene-small molecule perturbation associations by differential expression of gene following small molecule perturbation
Measurement: gene expression by L1000 assay

Increased expression (32):
AMDHD2, LCN2, INPP4B, RPL39L, GPER1, KCNK1, STXBP2, SMIM40, CDCA4, NFATC4, CCNF, GPATCH8, USP6NL, CEBPE, BPHL, EPHA3, LMX1B, TRPM1, RBKS, SCAND1, RPL10A, SCRN1, HAAO, ABCB8, MYH13,
LOC122526780, RPL37, GNA15, MYH8, NMU, ARID4B, PYCARD

Decreased expression (18):
- LAP3 (leucine aminopeptidase 3)
- IARS2 (isoleucyl-tRNA synthetase 2, mitochondrial)
- CNDP2 (carnosine dipeptidase 2)
- LDHD (lactate dehydrogenase D)
- FASTKD5 (FASTK mitochondrial RNA regulator 5)
- THAP11 (THAP domain containing 11)
- PKIG (cAMP-dependent protein kinase inhibitor gamma)
- OXA1L (OXA1L mitochondrial inner membrane insertase)
- SNX11 (sorting nexin 11)
- SESN1 (sestrin 1)
- ZNF274 (zinc finger protein 274)
- DDX3Y (DEAD-box helicase 3 Y-linked)
- CCL19 (C-C motif chemokine ligand 19)
- NRIP1 (nuclear receptor interacting protein 1)
- CASP7 (caspase 7)
- ZNF227 (zinc finger protein 227)
- CCP110 (centriolar coiled-coil protein 110)
- ZNF226 (zinc finger protein 226)
